Set: Niflumic-Acid
Species: Homo sapiens
Database: Enrichr library LINCS L1000 Chem Pert Consensus Sigs
Set type: genes differentially expressed after treatment with a drug or compound
Resource: https://maayanlab.cloud/sigcom-lincs/#/Download

Up-regulated or higher (244):
BCL2A1, ARHGAP15, HAT1, CXCL10, MAGEA6, DIRAS3, CTNNAL1, CTSG, SNCAIP, PARP12, FEZ1, MAPK1IP1L, EVI2A, PRKAR2B, MYH10, TARBP1, BASP1, ZNF331, EPB41L4B, DAXX, SGK1, RGS1, ATP8A1, PTPRZ1, USP18,
SCGB2A2, UNG, SAMHD1, OXA1L, CCL5, IFIT1, RAD23B, GRAMD2B, SERPINA3, GBP1, SLAMF1, ADM, PHKA1, TNC, WIPF1, BTN3A1, COBL, CRABP1, NTS, GBP2, CCNA1, EPCAM, ITM2A, SLC25A14, DDT,
KRT20, CHL1, PDZD2, CPB1, TARP, RNASET2, TESK1, COG7, KLRB1, IFITM1, IFIT3, LAMA4, NAV3, GPRC5B, SPARC, RGS4, UST, PARP8, GDPD5, SF3B4, COL1A2, CD74, WT1, ITPKB, VPS28,
APOBEC3B, POSTN, SORT1, DUSP2, TMEM255A, SAMSN1, SNX11, TUBB3, GPM6B, GPR171, COL5A2, TIMP4, ASTN2, IFI44L, ITK, OAS1, GPM6A, NMI, UBE2J1, GALNT3, SLC2A5, ISG15, SRGN, GYPC, DSP,
PLP1, IFIH1, IFITM2, NCKAP1L, TNFSF4, MGST3, ANOS1, LMO4, TAGLN, PSMB7, KCNJ16, KLF4, HNMT, OLR1, ZMYND8, PSMB4, CCL8, TM4SF1, MARCKS, AQP3, COL4A5, LCP2, ADARB1, QPRT, WIPF2,
HERC5, TKTL1, RFC2, RBP1, GCH1, CCR7, RNF167, GNAQ, TMEM268, TRIM14, LTF, S100A7, NID2, CD53, GSTT2, MPPED2, AUTS2, LRRN3, CREB3L1, YWHAB, LXN, RRM1, IQGAP2, ERAP2, GRB7,
RSL1D1, CST7, LY96, NR4A2, CD83, PIP5K1B, PLAC8, PCYOX1L, C3AR1, CD48, ANXA6, PRAME, LRRC17, OXCT1, ABCG2, DMD, MUC16, JCHAIN, CNN1, CLIC4, EBI3, NSFL1C, PSMD4, LRP4, ACTA2,
CRELD2, BTN3A2, S100A9, TENT5A, ZIC1, HERC6, FCGBP, HOXB7, CSRP1, GOLGA8A, OAS3, GALNT6, PSMD3, ARMCX2, TRIM36, MAN1C1, MAP3K5, TNFSF10, PCNA, XCL1, PLOD1, TIMM22, TUBB4B, APBA2, EDF1,
RIN3, OXTR, BCAS3, CD320, S100B, IFITM3, NUP210, ARMCX3, MAGEA3, CSPG5, RELN, BTN3A3, NRN1, UBAP2, HLA-DRA, SORL1, DTNA, PIP5K1A, TNFAIP3, GRIA2, COCH, GZMA, TDRD7, SERHL2, NEFH,
ANXA1, PLOD2, MEIS1, PI3, CREM, UFD1, SPINK2, TNIK, TAGLN2, IFI44, TRAF1, IKBKE, OASL, PLAT, GALNT7, CCL4, DENND1A, RETSAT, STK10

Down-regulated or lower (245):
ACKR3, ACTA1, ADAMTS5, ADGRG2, ADGRG6, ADGRL2, ADIRF, ADO, AGR2, AKAP11, AKR1C1, AKR1C2, AKR1C3, ALB, ALCAM, ALDH1A1, ALDH1A2, ALDH3A1, AMIGO2, AMOTL2, ANGPTL4, ANXA4, AOPEP, AP3S1, APLP2,
APOD, AREG, ARG2, ARHGAP29, ATP6V1D, AXL, AZGP1, BAD, BCAM, BEX1, BEX4, BGN, BIN1, BMP4, BRD4, CA12, CA2, CALR, CCN1, CCNG2, CD1E, CD9, CD93, CDC42EP3, CEP57,
CFH, CFTR, CHRDL1, CILP, CKB, CKM, CKMT2, CLEC3B, COBLL1, COMP, CPT1A, CRIP1, CRP, CRYAB, CSK, CSNK1A1, CSRP3, CSTA, CTSH, CTSZ, CXCL2, CXCL5, CYB5A, DACH1, DES,
DNAJB6, DNAJC6, DPYSL2, DUSP11, DUSP3, EDEM1, EEF1A2, EIF5A, ELF1, ELK3, ELN, EMP1, ENPP2, ESR1, ETNK1, FADS1, FBLN2, FCER1A, FCGRT, FGA, FGB, FGG, FGL1, FHL1, FIS1,
FKBP1B, FLRT3, FRMD4B, GLUD1, GLUD2, GNAI1, GPNMB, GPSM2, GPX2, GPX3, GRB14, GSPT2, GSTA1, GSTT1, HEATR1, HMGB3, HMOX1, HOXC6, HPGD, HPN, ID1, ID2, ID3, IFI27, IFNGR1,
IGF1, IGFBP6, IMPA2, INSIG1, KCNJ15, KIAA0232, KIF5B, KLHL41, KRT19, KRT23, LTBP4, MAN1A1, MAOA, MAP4K4, MB, MMP9, MUC5B, MXRA5, MYBPC1, MYBPC2, MYH2, MYL1, MYL2, MYL6B, MYO5C,
MYOT, NAT1, NDNF, NEBL, NOTCH1, NOTCH3, NRP1, OGT, PAPSS1, PCOLCE2, PDLIM5, PDZK1, PGAM1, PGF, PKP2, PLA2G2A, PLPP3, PPL, PPP1R3C, PRDX3, PROCR, PRSS8, PSME4, PTER, PTGIS,
PTMS, QKI, RAB20, RAMP1, RAP1GAP2, RAP2A, RBP4, RCBTB1, RDH11, RECQL, RGS5, RHOD, RNPS1, RPS4Y1, S100A14, S100A4, S100P, SCARB1, SCNN1A, SDC4, SERTAD3, SETBP1, SHB, SIAH2, SLC30A1,
SLC33A1, SLC38A1, SLC39A8, SLCO4A1, SLN, SMAD6, SMPX, SNX7, SPINK1, SPP1, SPRED2, ST18, STXBP2, SYBU, SYT1, TACC2, TBCB, TBL1XR1, TCAP, TCF4, TFPI, TGFBI, THBS4, TIMM17B, TIMP3,
TMED5, TMPRSS3, TMSB15A, TNNC1, TNNC2, TNNI1, TNNI2, TNNT1, TNS3, TPM3, TPPP3, TPSAB1, TPSB2, TTN, UGT2B4, VWF, YWHAE, ZBED2, ZBTB18, ZNF586
